Organism: Homo sapiens
Source: Harmonizome dataset NIBR DRUG-seq U2OS MoA Box Gene Expression Profiles
Set type: drug perturbation
Association: gene-drug perturbation associations by differential expression of gene following drug perturbation
Measurement: gene expression by RNA-seq

Increased expression (416):
HSPA1A HSP90AB1 MS4A15 HSPA8 CRYAB RPL13A EEF1D KRT4 UPB1 HSPB1 RACK1 RPS2 RPL19 RPS9 RPS18 DNAJA1 RPLP2 RPS19 RPL37 MYL4 HSP90AA1 AHSA1 RPS11 KIF26B RPL28
RPS4X HSPD1 PLOD1 CDC20 SERF2 CCT3 RPL15 MRPL13 RPL3 SELENOW AVPI1 FTL VIM RPL10A HSBP1 UBB RPLP1 ABCB5 HBA2 PCBD1 RPL7A TPT1 CALY RPL12 CLU
UBC RPL18A PRDX1 RPS5 AK5 RPL35 SOD1 RPL18 FGD3 CLIC5 SELENOP LY6D ATP5MC2 MYL1 FTH1 COX6A1 UXT PTRHD1 SLC25A6 IP6K3 TMPRSS2 CCND2 RPS8 GSTP1 RPL29
NOP53 GAL3ST1 PFDN5 MT1E PTTG1 RPL38 RPSA RPL4 RPL27A TMBIM6 RPS10 RSL24D1 KISS1 SEC14L5 HSPE1 EIF3K UBA52 PSMB4 CD63 MXD4 TRMT112 TUBA1C CCNB1 RHBDD2 HDAC5
TNNI1 EIF1 ITM2C NME1-NME2 RPL8 SCARA3 AURKAIP1 COX4I1 PRDX5 FAU MRPL51 ZNF581 S100A4 PSMB3 RPL32 UQCR10 ALKBH7 GBP2 RPL23 SNAPC1 ERGIC3 MBOAT7 RPL35A VAX2 NBEAL1
FAM178B NNMT NDRG1 CYP4F3 RPL11 CNN2 EIF3L RPL7 RPS6 DYNLRB1 RPS25 CCL26 CCNI RPS21 NDUFB8 NDUFB4 TUBA1B NCAPD2 RPL14 PSMB1 RPS13 CTSL CXCL14 PACSIN1 P4HA2
CACYBP RPS3A WFS1 ALPP ELOB TIMP1 RPS7 CKS2 PRKG1 TMEM130 MISP SPNS3 EEF1A1 PDK2 TUBA1A SLC25A5 BLVRB RPL22 DDOST NDUFS3 CIAO2B EIF3H UBXN6 TOGARAM2 ST13
NOSIP COL5A3 FKBP4 KCNK3 RPS15 CCT5 IP6K2 SSR4 CSNK2B COX6B1 CCNB2 CYGB COPE RPS3 PGF SAT2 LDHB HS3ST6 SLC47A1 PSME1 TACR1 KRT18 HIGD2A GNG2 BLOC1S1
SECTM1 S100A10 TROAP SHBG MRPS15 TRIM16 BAAT RPL31 GALNT9 PSMD4 TLE5 TIMP3 WIPI2 CTNNA2 RPL9 RPS24 HSD17B4 RPL26 TGM1 UNC119 FKBP2 RPS16 DNAJB1 OSER1 HEBP2
POLR1D DDIT4 CHD3 NPC2 RPLP0 AKR1C3 RNF181 PPIB SERPINH1 TUBA3E RPL5 PSMB7 DCTN3 COX7C LIMS2 AIMP2 CD99 RPL27 RPL36 ALDH3B1 BMP4 CCDC102A ANO2 TNNT2 SFTPA2
JMJD6 NUDT21 SLPI NQO1 UBXN1 MOB3B ARL6IP1 MGST3 RPS23 COPA CD59 MKNK2 KCNQ1 FGF13 RASGRP4 RNFT2 RNF26 RPL34 HSPA1B SMOC1 MYBPC2 TMEM86A DEDD2 EIF3M OPRD1
NME2 PIMREG GPX4 TMEM171 CHURC1-FNTB PAX5 CCT4 IGFBP5 ELF3 GAB2 ECSIT RPS15A BMP2 GDF15 COX14 HBA1 PCBP2 HMG20B NDUFS8 ANAPC16 TSPYL2 CA8 NMU RPS27A SNRPD2
PLCD3 HCN1 LINC02762 MFAP5 TM4SF1 ELOVL5 FBL EEF1B2 MTURN PSMB2 MRPS6 NDUFB11 BST2 PSMB6 SLC12A7 AKR1B15 NDUFB7 GOLT1A CUTA C12orf57 PIP4P1 S1PR4 DCAF11 ABTB1 LGALS1
AMOT SESN3 SMDT1 PIR NDUFC2 CD9 PNRC1 SRP14 HEXIM2 TMED3 SNX3 BAX LY6K EIF3D LIMCH1 GRN NINJ1 ATF7IP TXNIP MARK4 TMPRSS9 NENF RNASE1 NBDY GDPD5
BEX2 CAMK1G MOGAT3 ZNF112 HS6ST1 STXBP6 JPH2 NLGN1 POMZP3 PRR5-ARHGAP8 GRHPR UROD EIF3F CSGALNACT1 ARG2 TPPP3 MYL9 RPL36A-HNRNPH2 LTAP1 LY6E SLC25A3 TCP1 CD44 CARD6 YWHAB
UFD1 KPNA2 GOLGB1 SLC27A1 INSL4 PGK1 RASSF4 NACA XAGE2 TMSB10 COX5B MARVELD1 MAGED2 PSMG2 CDKN1C LOXL4 POFUT3 ATP5F1A GPNMB CDK7 CCNG2 TMEM258 CCL2 ENTPD6 ARFGAP1
MDH2 SERP1 MPPED1 GTF2F1 JUP AGPAT2 ATP5F1B CD79A HSPE1-MOB4 RPL36AL GABARAPL2 NUDC ANG ALDH1L1 PAGE2B NUMA1

Decreased expression (434):
PMEPA1, SERPINE1, REXO2, MYEOV, CLPTM1L, RRM2, KRT75, NF2, HNRNPAB, KRT81, UPP1, ID1, FHL2, CENPM, CCDC85B, EIF4EBP1, GADD45B, NDUFAF8, MCM7, DCTPP1, DTYMK, BOP1, PAQR4, IER3, JPT1,
EIF6, FEN1, AMIGO2, CENPX, TGFBI, GINS2, CDCA4, DNAJC9, MRPL14, LSM7, DDAH2, MCM5, MCM3, KRTAP2-3, TFDP1, JUN, TPM1, MTFP1, CISD3, TPI1, DHRS2, CMTM3, JUND, ZNF749, CCNE1,
CCN2, IFRD2, C1orf122, FHOD1, HNRNPD, RBM14-RBM4, UBL4A, TTLL12, TCF19, NTMT1, ATOX1, LAYN, AP1M2, CPA4, SMIM29, CDC6, NT5C, PPP1R14B, CDK4, TGM2, GLS2, NXT1, TEDC2, MFAP2, RPS19BP1,
ENO1, TIMM13, COTL1, SPPL2A, CHAC1, YDJC, ID3, NT5DC2, PRPF19, FSTL3, DNAJC5, RBFA, HRNR, SLC25A21, ESYT1, C1QTNF2, ATP5MC1, SRSF2, SPATA33, CCDC137, LAGE3, SRMS, FRMD6, PDLIM7, TNFRSF12A,
GALK1, MCM6, EZR, EIF3B, CLIC1, COMTD1, HMOX2, LOC112694756, ARHGEF40, SCO2, FOXD1, POP7, VMP1, NOP56, FIBCD1, KRT80, TRIB3, HIRIP3, SIVA1, RSAD1, ANAPC11, SDF2L1, TSPAN5, FANCA, GALE,
PLAUR, PLEKHJ1, RECQL4, DCBLD2, MICALL2, MELK, PSMD8, KRT34, GPX1, TBCD, CCND3, P3H4, PUS1, TUBG1, TRIM47, SSBP4, AP2S1, THAP7, SAMD11, EPHA2, MYL6, MEA1, KRT10, PHLDA2, TAGLN2,
CDC45, RIPOR1, SPHK1, MTHFD1, GPATCH4, FOXS1, TNFRSF1A, CNN1, RRP1B, RNASEH2A, ARPC1B, TRIP13, TGFB2, THOP1, SLC29A1, EEF1A2, IPO4, CREB5, OXLD1, CTPS1, PDXK, PACSIN3, DNMT1, INTS5, LOXL1,
PPIF, C19orf25, ACOD1, PAXX, UQCC3, FUS, MRPS34, PKMYT1, CYCS, POLR3K, FES, CEBPG, RRP12, HAPLN3, RFC2, NPPB, FASTKD4, PSMG3, PPP1R13L, CRIP2, MAP7D1, RUSC1, NCAPH2, CSRP1, RAB34,
THY1, JPT2, PFKP, VPS72, ITPA, LFNG, NUDT8, COL16A1, EIF2S1, AFG3L2, RAB32, CYREN, MAGEA1, RUVBL1, CDC42EP1, RBM3, EXOSC5, PTMA, ASL, ENTR1, FAM50A, RUNX1, PLCB3, DCBLD1, C19orf81,
SRRD, PPAN-P2RY11, SSNA1, S100A2, HGH1, MAFF, EHBP1L1, MRPL30, ARHGDIA, NCS1, NAPRT, ARID5A, EIF4A3, KCNN4, THOC6, CEBPB, CENPB, POMT1, E2F1, SMAD7, YWHAH, ZYX, CAVIN1, CNDP2, KCNMA1,
CCDC9B, MTG1, PHLDB2, SNRPB, CALB2, MYBL2, TMEM109, FASN, EXT1, DGCR8, ANAPC5, NUP62, SERPINB6, BMS1, SPNS1, CATSPER1, PAFAH1B3, ZWINT, RANBP1, SOWAHC, TRA2B, GTPBP3, SUPT16H, PIGW, MAGEA4,
MRPL12, KLF6, INHBA, TCP11L1, POP5, PKIB, UCK2, DBNL, SLC1A5, TRIM27, HYAL2, COL1A1, LIF, COL5A1, DGCR6L, ELAVL1, AATF, MTHFD2, TRIO, EIF5AL1, PINX1, DDX56, BATF3, ABHD11, RAI14,
FARSA, GEMIN4, CLTB, TAC4, ACADVL, SCD, EDN2, ADORA2B, SLC25A10, DCXR, IMPDH1, CNOT9, SLC10A3, ACKR3, CHAF1A, SLC35B2, AMDHD2, RRP36, MAPK1IP1L, FTSJ3, RASGRF1, SHMT2, PFDN1, ITGAE, MTLN,
LIMK2, POLA2, PGRMC2, WDR4, LOC102724023, APEX2, BABAM2, CLSPN, SCX, PYCR1, CMSS1, METTL22, FAAP100, ORC6, MXD3, COMMD4, NCKIPSD, CSK, SLC43A3, SLX1B, MRM1, CGB3, CNN3, NOL12, TLCD1,
LBHD1, PPP3CA, NHP2, EDARADD, ZFP36L1, CIRBP, DUSP7, FJX1, TLNRD1, CD151, MSANTD3, TLCD3A, PLEKHG3, DSN1, POLE, ATG101, RARA, ACTN1, GJD3, RRP7A, KNOP1, EIF4G1, TRPM2, ACAA2, FADD,
RAD9A, NEK6, ST3GAL2, ANKRD11, RHOB, EBNA1BP2, FOSL1, SLC25A19, WDR46, ITPKA, MRPS25, PSMC3IP, GRWD1, EEF1AKMT4, CAMK2N2, PPP1R7, DENR, USP39, GSTM4, MRPS7, PPP1CA, DUSP2, RIC8A, AURKB, MAPK12,
PARP2, CHSY1, CAPN2, CTSC, PGP, MYC, SLC25A11, CA12, IER2, MRPS11, SPACA6, IMP4, IER5L, ADAM19, MICAL2, MICOS13, TK1, BHLHE40, FN3KRP, METRN, SFXN2, CLUH, ASB6, MRPL23, ELOVL1,
PDLIM1, RHOBTB3, DDX11, HGS, G6PC3, ARL4C, RBM10, HMGA1, STEAP3

Gene list: AC-50-FR41_1uM
Dose=1uM, (7R)-2-amino-7-(4-fluoro-2-(6-methoxypyrazin-2-yl)phenyl)-4-methyl-5H,6H,7H,8H-pyrido(4,3-d)pyrimidin-5-one, Heat Shock Protein 90 (hsp90) Inhibitors targeting HSP90AA1 (Novartis, 16226184)
Link: https://pubchem.ncbi.nlm.nih.gov/compound/16226184
